Organism: Homo sapiens
Source: Harmonizome dataset CM4AI KOLF21J CRISPRi Gene Perturbation Atlas
Set type: gene perturbation
Association: gene-gene perturbation associations by differential expression of gene A following perturbation of gene B
Measurement: gene expression by RNA-seq

Increased expression (230):
PLAAT4, FAM153A, BDKRB2, RBP4, ISLR2, APOA1, PECAM1, CHI3L1, SERPINA5, CXCR4, PPP1R3G, NPFF, TUBB1, ITK, CCR6, MRLN, TMPRSS5, TSPAN32, SLC46A3, SERINC4, AKR1D1, HES2, FAM9B, DEFB134, OR1L6,
FFAR4, ZEB2, SLC22A13, CELA3A, NDST4, DDN, PAX2, MUC5B, HBA1, AZGP1, UCP1, TM4SF20, GRIA2, CACNG1, OR1L8, LRRC10B, KCNE2, CRH, ADAT3, S100A7, LRRC61, ADAMTSL2, POSTN, OLIG3, LRG1,
OPRL1, HBZ, SHCBP1L, TRIM74, ADGB, PTGFR, GPR101, TRIM15, COXFA4L2, C1QTNF9B, TMPRSS7, IQCF3, SMPX, FOXC1, OR51M1, IMPG1, UGT2B4, APOBEC3F, RSPH4A, TCERG1L, PRR20G, ADAMTSL4-AS2, TRIM75, GSG1L2, DNAAF6,
CABCOCO1, H1-6, TRPC7, LTF, DLK2, RS1, HBA2, SBK3, SLC6A1, NPAP1, ZSCAN5B, KLRK1, CELF6, RAB44, PTPRC, TUBA3D, IL16, PNPLA1, S100B, EXOC3L4, SLC9A3, PDE1B, OR52D1, VIT, TXNDC8,
BPIFB3, FOSB, PRND, TBC1D28, ALOX5AP, PHOX2A, EGR3, SUN3, CARD9, AICDA, AQP10, TF, DMRTC1, NNMT, THBD, ZMYND10, WFDC9, BTNL3, KLHL1, EBLN1, TBC1D10C, HAMP, NPHS2, MYF6, CPA2,
GP1BB, PCDHGA2, CCDC185, PPP1R14C, LHX9, LBX2, ITIH2, MEIG1, TWIST1, ESPNL, DKK1, ZNF816, ABCA6, SMPD2, SLC36A2, CSNK2A3, DMRTB1, DIO3, PTK6, ZC3H11B, POU4F1, LRRC25, FRMPD1, CACNG3, INCA1,
COL5A2, KEAP1, CENPW, PTPN13, SCN9A, IFT20, FOXO6, HSPB8, KAT14, LOC124906010, IFIT2, LSMEM1, TMEM238L, LYNX1, REC114, PCDHGA9, BNC1, NAGS, GDPGP1, HTR3E, C2CD4D, KCNH4, FLT3LG, ZBTB40, ATG101,
POFUT2, MED29, IRS4, NHERF1, CA11, CBLB, DLG4, ZFYVE1, ZNF710, TLL2, CCDC152, TIAM2, LAMC3, PARP6, SUSD5, SIMC1, FBXO40, MYH7, SLC22A14, CHD5, SH3YL1, KCNJ10, PLOD3, PRKCI, FCN3,
ZCCHC18, NFATC1, TNFRSF25, TCEAL4, FASTKD1, VKORC1, XKRX, GRB10, M6PR, KCNAB2, EXOSC4, SLC16A10, NAV1, ALKBH6, TRAPPC13, TRAM2, TNFRSF1B, SOX11, MYRFL, CENPQ, ASXL1, DOCK9, MTX1, ELOVL6, FERMT1,
NPIPB2, ANO8, ZNF212, CA8, SPATA2

Decreased expression (108):
SMKR1, PARVG, CAPS, MAGEA4, GPR162, SYCP2, EBF2, ISM2, NYAP1, PCDHA6, SIX1, RTN4RL1, TLDC2, OR51I2, REN, CIITA, NLRP3, CDCP2, AADACL3, PDZD9, RGPD6, EXTL1, ABLIM3, CRYBA1, SERTM2,
SMIM41, ITGA11, TMEM255A, CCDC177, H4C11, PRDM6, DRD2, ASIC4, CACNA1S, ACOT1, GLYATL1B, CDCA2, ADPRHL1, CNOT6L, ZBTB46, UBE2D2, LCORL, SMIM10, ZNF692, H4C1, RALGAPA2, DGKB, AMOT, KANTR, CLVS2,
ARHGEF3, TERB1, BHMT, SLC7A14, CAMK2A, C19orf33, TBC1D20, TNPO3, TAX1BP1, MMP24, TTC3, LHFPL3, SESN1, WDR41, PTK2, SBDS, IFT38, XDH, TRIP4, RTL8A, LGALS9, ZNF251, CCDC178, PPP1R2, MCTS1,
OPRM1, RMDN2, SHC2, SGO2, TMEM213, ZNF365, VPS37C, FAM167B, SLC4A1AP, BCKDK, ARMH3, AURKAIP1, IGSF23, CDKN2D, VSTM5, AP5S1, TMEM253, DDX47, TRIB2, SLC24A5, DIS3L2, PSMF1, TMED10, SELENOF, SLITRK4,
LMF1, STK32A, RBAK, GEMIN6, SEMA5B, TMC1, SPON2, CREG1

Set: SCAMP5
secretory carrier membrane protein 5.  (NCBI Entrez Gene Database, 192683)
